Gene list: Simotinib_SW 1088
Species: Homo sapiens
Database: Harmonizome dataset Tahoe Therapeutics Tahoe 100M Perturbation Atlas
Description: Simotinib perturbation in SW 1088 cell line (Tahoe Therapeutics)
Set type: drug perturbation
Association: gene-drug perturbation associations by differential expression of gene following drug perturbation
Measurement: gene expression by RNA-seq

Increased expression (100):
MT2A, GAPDH, FTL, B2M, ADM, TMSB10, NDRG1, DCBLD2, RPL35A, NALF1, HIVEP3, RPS23, MACF1, RPS21, HMGA2, RBPJ, CAST, SEC24A, RPLP1, FMNL2, RPL17-C18orf32, UBA6, RBM39, EIF1, PABPC1,
MYO1E, SERPINE1, NEBL, WASF2, PDE4D, LMNA, ABLIM3, SGIP1, ASAP1, ASAP2, HSP90AA1, MRPL1, CORO1C, PAFAH1B1, RABGEF1, RPL34, RPS14, CD55, MT1X, PRICKLE2, CD44, CNOT1, FGGY, TNRC6B, MAML2,
GPC6, LSAMP, FCHO2, ANLN, PTBP2, GNAS, PEG10, MBNL1, LRBA, BMERB1, BTG1, SF3B1, SDK1, RNF19A, TRA2A, RPL19, PRKAR2A, SVIL, STC1, IFIH1, RPL11, SOX5, NR3C1, GALNT11, PDE10A,
NACA, RPS12, LGALS1, EGLN3, ANP32B, PITPNC1, BCLAF1, UBE2B, RPL9, CSNK1A1, HMGA1, GPRC5A, SPTAN1, KHDRBS1, RPS4X, RPN2, WSB1, NPTN, TM9SF4, RPL36, GOLGA4, MTPN, ATP5F1B, RB1CC1, EIF4A1

Decreased expression (100):
COL6A3 IGFBP3 ZC3HAV1 COL1A1 LOX TGFBI HSP90B1 COL1A2 FN1 AHNAK SEMA5A COL6A1 COL6A2 GLIS3 HSPA5 HYCC1 CANX GRB10 PLOD2 SPARC NRXN3 COL3A1 LOXL2 TRIO TPM4
ITGA5 PDIA3 ENO1 COL5A2 ZFAND3 CALU FNDC3A PDIA4 POTEF PLCB4 TTC3 ERRFI1 SMYD3 PSD3 CXCL8 LAMC1 HDLBP KDELR2 HIP1 SCARB2 EXT1 RAB1A HLA-C F3 COL5A1
HSP90AB1 CENPF TMEM165 HNRNPA2B1 UBC SDC4 SMAD3 BBS9 ZSWIM6 ASPH MAP4K4 BRIP1 RAB10 C1D RAI14 JAZF1 ATP13A3 CADM1 AKAP12 SAMD4A BSG PXDN KANSL1 DDX5 PDLIM5
CDH13 DST NRP1 IQGAP1 MKLN1 P4HA2 FAM20C SLC38A2 ARID4B SLC5A3 CDK6 HIPK2 LAMA4 SPTBN1 SMCHD1 GARS1 CTSB TPM1 PDXDC1 KIRREL1 SEC24D IL6 SOD2 TFPI ZNF148
